Gene list: BRD-K19410523_6-[4-(7-chloroquinolin-4-yl)piperazin-1-yl]-3-cyclohexylpyrimidine-2,4(1H,3H)-dione_VCAP_6.0_h_10.0_um
Species: Homo sapiens
Database: Harmonizome dataset LINCS L1000 CMAP Signatures of Differentially Expressed Genes for Small Molecules
Set type: small molecule perturbation
Association: gene-small molecule associations by differential expression of gene following small molecule perturbation
Measurement: gene expression by L1000 assay

Increased expression (22):
- PSPH (phosphoserine phosphatase)
- INSIG1 (insulin induced gene 1)
- MSMO1 (methylsterol monooxygenase 1)
- LDLR (low density lipoprotein receptor)
- ELOVL6 (ELOVL fatty acid elongase 6)
- LSS (lanosterol synthase)
- CYP51A1 (cytochrome P450 family 51 subfamily A member 1)
- HMGCR (3-hydroxy-3-methylglutaryl-CoA reductase)
- ACAT2 (acetyl-CoA acetyltransferase 2)
- DHCR24 (24-dehydrocholesterol reductase)
- ZFP36L2 (ZFP36 like 2 zinc finger CCCH-type)
- TSPAN8 (tetraspanin 8)
- SQLE (squalene epoxidase)
- IDI1 (isopentenyl-diphosphate delta isomerase 1)
- HMGCS1 (3-hydroxy-3-methylglutaryl-CoA synthase 1)
- STAR (steroidogenic acute regulatory protein)
- NFE2L2 (NFE2 like bZIP transcription factor 2)
- LGALS2 (galectin 2)
- SCD (stearoyl-CoA desaturase)
- UCHL1 (ubiquitin C-terminal hydrolase L1)
- FADS1 (fatty acid desaturase 1)
- VIM (vimentin)

Decreased expression (7):
- NRIP1 (nuclear receptor interacting protein 1)
- SNX7 (sorting nexin 7)
- WWTR1 (WW domain containing transcription regulator 1)
- MYBPC1 (myosin binding protein C1)
- ZIC1 (Zic family zinc finger 1)
- RGS1 (regulator of G protein signaling 1)
- UBR7 (ubiquitin protein ligase E3 component n-recognin 7)
